# NR2F2 (DataSet_01_176)

Organism: Homo sapiens
Source: KnockTF
Method: differential expression after knockdown or knockout of a transcription factor or cofactor; direction is not given

Most changed genes, in the source's order (500):
NR2F2, NEK2, AXIN1, AGA, TNFRSF12A, GNG4, HOXB3, MBOAT7, KPNA4, NRM, DDAH2, TARS2, DCP2, CRYBB2, RABAC1, ATP6V0D1, GPC1, TRIM25, PYM1, RNF187, TLCD1, CTSA, GAA, SMARCD2, DCUN1D3,
GLI3, TLK1, RHBDD2, SGPL1, RNF25, TBCC, RPS6KB1, FLJ90757, MAPK12, TRADD, LOC644172, UBLCP1, IDH2, NAP1L1, CRIP2, ANKS3, FBXW2, RAVER1, RAI14, ADAMTSL5, GNA11, SLC38A7, SESN2, CERCAM, HLA-B,
TAGLN2, BSG, CHPF, NEU1, TUBGCP3, EXOSC4, TRIM64, ST3GAL4, P2RX4, MICA, METRN, LIN7C, MYO5A, TCF7L2, GAREM2, TERF2IP, SDCCAG8, BBS1, FTO, ECI1, CITED1, ORAI1, JUNB, ZDHHC24, NOMO3,
ENO3, SNORD16, HCG4, SLC4A2, NUBP1, HLA-H, PIAS3, SNORA33, GBA1, TLNRD1, MMP11, TMEM161A, C2CD5, NPDC1, KIF13B, EIF4EBP1, NUP188, GFPT1, SLC35D2, SLC3A2, DOLK, RGL2, HES7, PCSK1N, RRP9,
CRAMP1, LRRC23, CDKN2A, DCP1B, MEIS3, CARS2, CAPNS1, ARPC1B, FILIP1L, PLXNA3, SRPRA, RRM2, ISG20L2, NABP2, PPAN, STAG3L4, SH2B1, CNPY3, JAG2, NADK, PRMT3, SERTAD3, ECH1, MEX3D, COL6A1,
GDE1, HSD17B14, STAM, TMEM50A, RETSAT, RNF157, ALDH2, NECTIN2, CTTN, FLRT2, BECN1, LOC407835, DNAJB1, SYP, P3H3, ACOT1, BMP4, ID1, TBC1D17, CERS5, MGAT4B, ALG1, APLP1, QKI, LMAN2,
SLCO4A1, TUBB6, MICALL1, LOC723972, HLA-F, SLC25A35, PTCH1, CTSD, TTC33, DOCK10, AURKB, TAF6, MLX, TLE3, PMAIP1, LRATD2, ANKRD13B, ZNF76, ZNF134, NDST1, JPT2, WASF2, SDHD, FLII, ADCK1,
KCTD13, BPHL, KCND2, ALMS1, UROS, NAGA, ANXA7, FCGRT, CPLX1, TMC6, VAC14, HSD17B8, SERPINH1, PLEKHB1, PKD1, TMUB1, POLR3D, EPOR, FKBP2, SGSH, MRS2, VPS28, C1QL4, TBC1D9, SNX12,
PDE6B, HOXA6, SUPT20H, IL17RA, GTF2H4, FUZ, IGHMBP2, PIK3IP1, FLOT1, WDR5, STUB1, RHOT2, CADM2, MOV10, SLC4A7, SPAG7, RBP1, ATAD3B, SH3PXD2B, JPH3, TP53I3, HOXA4, HM13, SH3BP5L, NDUFB6,
MAP3K11, ABHD11, DPYSL2, SEMA4B, IVD, RNF31, SLC67A1, SNORA62, SLC30A3, FOXM1, MBNL1, LRP1, KAZALD1, SCARNA9, ZBTB11, ACYP2, CFD, TMEM54, SPAST, SLC25A37, CDC34, PRAME, SOS2, ADGRE5, APOC1,
DUS4L, TBL2, COX6A1, DNAJB9, CA2, DNAJC11, PIM1, PDIA6, CDCA3, SFXN5, HTRA1, C1QL1, SND1, ITPK1, IER5L, SAV1, MCOLN1, LTBP4, MINDY2, MOSPD1, RRAGD, GSS, STRN4, UPF1, PTP4A3,
PACS1, SLC9A8, HOXA5, AP4M1, LARP1, CRYZ, MR1, SLC38A2, TBC1D2B, ZDHHC12, ADO, FOXK1, AGTRAP, QTGAL, TRIM46, KLHL2, TMEM145, RND3, CEP170B, GPATCH3, CALCOCO1, TBC1D20, TULP3, MOS, THUMPD1,
FBXL15, SLC9D1, PPP4R3B, PSEN2, MAML1, RAB15, SMARCAD1, IFI30, APLP2, ZFAND2B, CLDN12, RNF130, GFPT2, SURF4, APH1A, ACOT8, TGOLN2, CHRAC1, GUK1, RELA, TUBB7P, FLYWCH2, NAGPA, NME3, IFT172,
MAN2A1, CACNG7, SSBP4, PPP3CC, OS9, PPIF, NOC2L, PAK1, ATP13A2, TMEM106B, DNM3, G6PC3, MFAP2, TBC1D5, REEP4, CLIC4, MRPS34, APOE, AARSD1, DPP3, ITGA1, LOC168474, SMNDC1, TLN2, DISP2,
GRTP1, NEIL2, AASDHPPT, ANKFN1, ARSA, DR1, ZNF414, PNKD, RGS2, CAMTA2, TCTA, DCLRE1A, DPM3, CCNL2, SEMA4F, MPDU1, UAP1L1, TM7SF2, MRPL2, NRSN2, GRIPAP1, DOK4, ELAVL4, H1-10, GPS2,
RNH1, PLAGL1, MAPK6, SIX1, ARPC4, FAM89B, CUL5, INTS2, SLC39A10, MEAK7, ZNF580, HIP1, NUDT17, TMEM17, GNAI2, SMARCD3, SRM, RFC1, TPM4, ZNF219, SLC16A2, TMEM94, KIAA0319L, BAP1, CDKAL1,
KIAA0513, MCTS1, WDR82, PPP1CA, CABIN1, PRKCE, CA11, TSFM, FOSL1, OTUD6B, ALKBH7, VPS4A, CTSF, OXR1, ZFTRAF1, CHKB, NXF1, ARSG, MED24, ACY1, DPP9, CBX1, MRPL38, PTMS, ENTPD4,
HEBP1, FIP1L1, PSEN1, AGRN, SLC8A2, PPP2R5D, DIS3L2, NUBP2, ADCY6, RPL28, RAB3B, OSBPL5, M6PR, CCDC74B, PHYKPL, PIP5K1C, KANK2, LMNB1, ZFP30, CCDC9, CAMKK2, HABP4, CPNE1, DPM2, CFLAR,
TKFC, DNAJC1, SRC, PRKAB2, MCL1, METTL16, ABHD12, PTGS2, L3MBTL2, AMDHD2, TRIM45, RRN3, NDRG2, TWF2, TRIM37, PSMD3, ZNF395, HINT2, RAD51D, NID1, SLC1A5, MAF1, PGAM1, IGFBP6, ISCA2,
DUSP19, ZNF282, MTHFS, DNAAF5, ACO2, CDK5, SLC35A4, USP38, GPR180, CUBN, NQO2, TAFAZZIN, USP22, UBE4A, METTL9, TNNT1, VPS25, TMED9, MTREX, CLPP, DCLK2, SNX33, CA13, B3GAT3, SCAF4
